Organism: Homo sapiens
Source: Harmonizome dataset NIBR DRUG-seq U2OS MoA Box Gene Expression Profiles
Set type: drug perturbation
Association: gene-drug perturbation associations by differential expression of gene following drug perturbation
Measurement: gene expression by RNA-seq

Increased expression (1):
- MYL6 (myosin light chain 6)

Set: AE-90-RS19_0.1uM
Dose=0.1uM, Pasireotide, Somatostatin SRIF1B (sst5) inhibitor targeting SSTR3, SSTR5 (Novartis, 9941444)
Link: https://pubchem.ncbi.nlm.nih.gov/compound/9941444
